Organism: Rattus norvegicus
Source: Enrichr library DrugMatrix
Set type: genes differentially expressed in rat or human cells and tissues after a compound
Resource: https://ntp.niehs.nih.gov/drugmatrix/

Up-regulated or higher (246):
Fgfr2, Tars1, Serpina3n, Irf1, Lamtor1, Cxcl1, G6pd, Dgat2, Cfi, Nqo1, Maml3, Ufsp2, Gcgr, Stx5, Ephx1, Gsap, Atp6ap2, Tmem254, Lmbrd1, Hspa8, Gabarap, Ctsc, Tmed9, Paox, Osgin1,
Ap1ar, Rps3a, Tmem256, Bcap31, Rheb, Hmox1, Cdo1, Cebpd, Enpp3, Cnppd1, Psmb10, Zfand6, Mat2b, Ube2l6, Slc48a1, Nudc, Adprs, Rpl23, Psme2, RGD1565157, Jtb, C13h1orf115, Stk10, Rab17, Depp1,
Psme1, Grn, Gc, Bri3, Sars1, Cr1l, Cd302, Dclre1a, Selenof, Ppp2r1b, Tmem150a, Kcna2, Mtarc2, Nudt4, Cx3cl1, Hsd17b6, Idi1, Gfer, Stap2, Gpnmb, Cxcl10, Cd63, Tmt1a, Urod, Atp6v1f,
Bach1, Lcp1, Acaa1b, Xylb, Srsf11, Akr1b15, Lcat, C1qbp, Mknk1, Slc3a2, Tpp1, Rps17, Fcgrt, Cd14, Ccl2, Net1, Creld2, Slpi, Bax, Washc1, Ugdh, Psma6, Use1, Spcs3, Atp6v0b,
Nipsnap1, Hexa, Grhpr, Secisbp2l, Slc25a10, Ldhd, G0s2, Atp6v1a, Alb, Cib1, Gclm, Cyp2c6, Spns1, Son, Mterf4, Atp6v1c1, Dstn, Psma2, Pck1, Hacl1, Srrm2, Cd44, Dpp7, Cisd1, Srsf5,
Cd74, C4bpa, Cyb5a, Fgb, Stx4, Wdr45, Tpt1, Cnn3, Ube2g2, Gdf15, Orm1, Ccl6, P2ry2, Ccl20, Hp, Sod2, Gstp1, Tmbim6, Glyatl2, Mgmt, Msmo1, Fth1, RGD1561181, Aox1, Gstt3,
Pde4b, C4bpb, Sat2, Polr2g, Apoa5, Apoc1, Dhrs3, Degs1, Ldha, Glmp, Lurap1l, Acox1, Mvd, Cp, Adh1c, Abcb11, Ddi2, Cisd3, Npc2, Gda, Slc17a5, Osbpl9, Psmb9, Pbld1, Rbp1,
Clpx, Taldo1, Azgp1, Comt, Cyp3a23-3a1, Akr7a3, Iah1, Nherf1, Aldoc, Manf, Trappc2l, Gsta2, Uap1l1, Tmem50a, Esd, Hprt1, Psma5, Mat1a, Tecpr1, Lamtor3, Plin3, Swi5, Asgr1, Smim14, Tprg1l,
P4hb, Sar1b, Nr0b2, C9, Hspa5, Rnase4, Commd8, Herpud1, Rmi1, Acsl4, Rcl1, Tmem222, Pnpla2, Casp4, Cyp1a1, Sub1, Vps29, Ap2m1, Hacd2, Sdf2l1, Cyp51, Pts, Gch1, Fbxo6, Nupr1,
Zfp219, Ip6k1, Chmp5, Gtpbp2, Lbp, Vegfb, Tsku, Casp7, LOC100910973, RGD1564906, Jpt2, Slc39a4, Isyna1, Tbce, Prp2, Fmo5, Sumo3, Creg1, Ctsl, Pdia3, Rpl12

Down-regulated or lower (354):
Abhd2, Acaa2, Acta1, Adi1, Adm, Adora3, Adss2, Adtrp, Agrn, Akr1a1, Aldh3a2, Ankrd13c, Anp32a, Anp32e, Anxa5, Apcs, Apoa1, Apoa2, Apoe, Arf4, Arl2bp, Arl6ip5, Atad1, Atosb, Atp5f1a,
Atp5f1d, Atp5mc3, Avpr1a, Babam2, Bnip3l, Bsg, Btf3, Bzw1, C1h11orf58, C2, Ca3, Cacul1, Calm2, Carhsp1, Cav1, Cavin3, Ccn2, Ccng1, Cdc42, Cdh1, Cdipt, Cdr2, Cdv3l1, Cideb, Clcc1,
Cldn3, Clu, Cmbl, Cmpk1, Cnn2, Coa5, Copb2, Cops9, Cryab, Cse1l, Ctnnal1, Cxcl9, Cycs, Cyp1a2, Cyp26b1, Cyp2c22, Daam1, Dcakd, Ddx24, Ddx27, Ddx42, Dek, Dennd5a, Diaph1, Dio3,
Dlc1, Dnajc8, Dnpep, Dpp4, Dram2, Dsp, Dusp3, Dync1i2, Dync1li2, Ebpl, Echdc1, Eef1b2, Eif2s1, Eif2s2, Eif3a, Eif4a1, Epcam, Ergic1, Ethe1, Fads3, Fam162a, Fam32a, Fat1, Fermt2, Fkbp11,
Gadd45a, Gamt, Gbe1, Gldc, Glod4, Gnai1, Gnb1, Gnpnat1, Golga4, Gpx2, Gpx3, Gspt1, Gstm1, Habp4, Hadh, Hao2, Havcr1, Hcfc1r1, Hipk1, Hmgn1, Hrg, HSD3B, Hspe1, Ibsp, Il1rap,
Ilk, Immt, Ints13, Irak1, Itgb1, Itih3, Itih4, Itm2c, Itprid2, Jun, Kdelr1, Klc1, Klf6, Pnp, Lage3, Lcn2, Ldhal1, Lgals3, Lias, LOC100125365, LOC120101643, LOC685548, LOC689601, Lrrc42, Lrrfip1,
Lsr, Mal2, Manba, Map2k1, Map2k5, Marcksl1, Mdh2, Mfge8, Mfn2, Mgat1, Mgst1, Micos10, Mier1, Mif, Minpp1, Mkln1, Mpc1, Mpnd, Mrfap1, Mrpl16, Mrpl45, Mrpl9, Msl2, Mtmr11, Mtpn,
Myadm, Myh9, Nap1l4, Naxe, Ndufa5, Ndufb10, Nedd4, Nfe2l2, Nipsnap3a, Nme1, Nme2, Nme3, Nnt, Nrep, Nsdhl, Nsun2, Nudt16l1, Nufip1, Osbp, Ostf1, Pabir1, Pah, Palm2akap2, Papola, Pccb,
Pdk1, Pdlim1, Pdlim5, Pecr, Perp, Pfdn1, Pgam1, Pgap6, Pgk1, Picalm, Pigr, Pkdcc, Pkp2, Plat, Plk2, Plpp2, Pls3, Pmpca, Pon1, Popdc2, Ppdpf, Ppfibp1, Ppp2ca, Ppp2cb, Prdx1,
Prdx4, Prelid1, Proc, Prps1, Psma4, Psmb7, Psmc2, Psmd5, Psme4, Ptgr1, Ptpn11, Ptrh2, Pttg1ip, Pum3, Pyroxd2, Qki, Rab11fip5, Rack1, Rarres2, Rbbp7, Rbis, RBMXRT, Retsat, Rexo2, Rhoa,
Rnaset2, Rnf10, Rnf5, Rpl10, Rpl10a, Rpl39, Rpl6, Rps10, Rps15, Rps6, Rps8, Rpsa, Rraga, Rras2, Rrp7a, S100a16, Sarnp, Sccpdh, Sdcbp, Sdhb, Sec11a, Sec23b, Selenbp1, Selenop, Selenow,
Serpina3c, Serpinb9, Serping1, Sert1, Sft2d2, Sh3bgr, Slc16a3, Slc22a18, Slc25a3, Slc31a2, Slc40a1, Slc66a2, Slc66a3, Smox, Smpd1, Sms, Snw1, Sorbs2, Sox4, Sparc, Spp2, Sptbn1, Srd5a1, Stradb, Sult1a1,
Sult1e1, Tacr1, Tagln, Tardbp, Tbca, Tceal9, Tcp1, Tes, Tgm2, Tjp1, Tln1, Tm4sf4, Tmem205, Tmem223, Tmem248, Tmem43, Tnfaip1, Tnfrsf12a, Trak2, Tram1, Trap1, Trim27, Trim28, Tsc22d1, Tsen34,
Tspan3, Tspan31, Ttc1, Ttc13, Ttyh3, Tuba1b, Tubb4b, Tubb5, Ube2r2, Ubl3, Ugp2, UGT1A6, Uqcrc2, Uqcrh, Usp5, Vmp1, Vps9d1, Vtn, Washc3, Wbp2, Wdfy1, Wfdc2, Wsb2, Ybx3, Ywhah,
Zfp36l1, Zfp598, Zfyve21, Zwint

Gene set: Cytochalasin B-167 uM in DMSO-Rat-Primary rat hepatocytes-0.67d
